Gene set: K562 TMP195 10NM 24H
Species: Homo sapiens
Database: Enrichr library Sciplex Drug Perturbation Signatures 2025
Set type: genes differentially expressed after treatment with a drug or compound
Resource: https://jaspar.elixir.no/

Up-regulated or higher (499):
PITX1 INTS4 KANSL1 HNRNPUL1 MAN2A1 BTBD9 BUB1 VPS72 LRPPRC XPR1 RHBDD3 PDSS2 TMEM263 SUCO PSMD13 ACTN4 TAF7 WDFY3 ZRANB3 ESYT2 SLCO2B1 SMC3 TSPAN17 RFX7 PIK3CB
PDS5A MCAM EIF4G1 UCK2 PPP2R5C SLC44A5 LASP1 FOXRED2 NPM1 ZEB2 EEF2 ST6GAL1 ACSL3 DHCR7 TMEM245 CCNT2 DNAH14 MGA RASSF3 TUBB PCSK6 ARL5A NR2C2 GLG1 ZNF782
CARS1 ALDH1A2 FAM178B RNF138 VAPA HIC2 OPA3 RPL4 RPLP1 PA2G4 NAP1L4 ARIH2 CLSTN1 WRN AGAP1 MBOAT7 COPG2 GMCL1 TBL1X CREB5 DBN1 BCL7A CAP1 DNMT1 MTDH
UBXN7 LDB2 RREB1 ZNF394 CASP3 RPS3A UBE2D3 UBAC1 AMFR SBNO1 SNX9 CCT7 PTGES2 UBE2N FAT1 ATG7 IGF2BP1 ATG10 DPM2 DESI2 PTGES3 TAF15 ATAD2 GIGYF2 CST3
CAMTA1 TET3 SSR2 CORO2A BRIP1 DNAJC11 SASH1 EPS15 MLXIP NUDC RFX2 KDM4C SRPK1 ACTG1 PGAP2 TOP2A SEC22A ABHD18 ZNF609 PRPF40B KIF1B SYPL1 HMMR RABGAP1 SLC39A10
PSMA4 RSL1D1 KDM5A ABL1 THOC2 DDX55 ATXN2 TTC17 FURIN SEPTIN9 RPL15 SERBP1 ZCCHC7 TRA2B CYRIB REV3L STAT5A EDEM3 NUP214 TTL UBTF USP37 COG7 CALU SMARCA2
GPATCH4 EP300 HLTF GALK2 DEK RNF11 FUBP1 GOLT1A PRRC2C HSPA8 ZEB1 H2AC6 SRBD1 CLNS1A KATNBL1 SMC4 TEC FRMD8 SCD MRTO4 SMARCA5 MCF2L2 HP1BP3 OLA1 DYM
UBE3C RACK1 TBCD MAPRE2 POLG2 TCP1 THAP12 PRKDC CAPZB KCNH2 MZT2A CPED1 RAB31 NT5DC3 MARCHF6 PACSIN2 PPP6R3 MYO9A PEAK1 ZNF800 SCARB1 CDK12 PDIA6 MLLT10 NPLOC4
LONP1 DCAF7 KYAT1 EIF3B WWOX APOE CHCHD10 NOC3L SMG7 FLVCR1 STAU1 PPIB KLHDC4 PRPSAP1 XPO5 CDC14A EIF3I HADHA SEC63 PPP6R2 ABCB7 E2F3 FANCL LOC112694756 DGCR2
TRPM7 NEDD4L COPB2 SMURF1 CSDE1 HIF1A POTEF TTC21B MAPK14 SLC9A8 PPP1R16B CMBL SLC25A37 PHB2 PTPN7 DPEP3 AHNAK SLC2A13 RPS21 FANCM SF3B1 STON2 WDR59 NLRP1 KCNQ5
PPP1R9B SEC62 EIF4G3 MARCHF7 CD55 UBOX5 ABCC4 HECTD1 AQR SCAF11 HCFC1 SSB COX5A NAF1 COG5 THSD4 SPNS1 EIF2B3 STRIP2 ITFG1 GAB3 EXOC4 ZFPM1 MACROH2A1 KLHL8
PPFIA1 PGRMC2 XPO6 COQ5 FAM20B ETFA CTSC CLSPN CD63 SET FYCO1 MDH2 ZDHHC14 RNFT2 MTOR ZCCHC17 RRM2 SLC25A33 MRPL14 NUP153 RPS27 SAMD4B NBAS RNF24 ATP6V0B
SHPRH CHD1 FBXL13 ANP32B SMG1 PLEC FBXW8 KPNA4 LIN54 NEMP1 DDX50 POLE CMSS1 RPTOR SFXN5 ODF2 MCM4 CHST11 DDX56 SNRNP200 IKZF1 CALR ZNF280B RTF1 VMP1
SF3B3 ANAPC5 PCM1 TOR1AIP1 RLF H3-3B SHCBP1 TTC1 HIPK2 PTPN11 RPS2 MFGE8 RBBP6 CHAF1B HBG1 ELOVL5 RPLP2 MACROD1 ATM MMS22L SETDB2 ASXL2 TNPO2 PHKB F2R
PLOD3 AFG1L ALDOC PSMD11 RPF2 ZMYND8 MBTPS1 PRPF40A PCDH9 USP48 MTG2 DARS1 ADD1 ABCE1 DEPDC1B SNRNP70 SP3 JTB OAZ1 PSMD1 MED27 MPHOSPH9 ATP6V0A2 EIF3D PTBP3
TMEM63A TMEM14B VARS1 BMP2K LSM14A QKI PKN2 FBXO9 GPCPD1 OCIAD1 TMEM135 MAZ HNRNPC ST3GAL2 NUDT5 ATAD3A RBM15 SLC25A5 RBM28 ZNF236 UGT8 PSMD14 WASF2 DDX17 DIAPH1
TRIM24 KPNB1 DSTYK MUSK SSH2 DCBLD2 TTC27 MLEC SCAP RRP7A AIFM1 TMEM131L CTCF PNPT1 GSTK1 SRFBP1 MAP7 VAC14 SHARPIN CSTPP1 CORO1C SPAG9 RPS14 UBR5 QPRT
ESCO1 METTL9 FGF13 PPP1R12B NSD2 MPG DNAJC3 SSR3 EPRS1 LRIF1 XPO1 NOL10 PIEZO1 RPS6 EHBP1 GALNT10 EVI5 PPP1R12A NEBL ANKRD11 VPS13B MATR3 TMEM219 RPL13A TAF1D
AFF1 HECTD4 ATRN NSD3 TPX2 HLCS TMBIM6 BRI3BP ATP6V0A1 REDIC1 CPSF3 USP3 NUP155 RPN2 SLC44A2 CERS6 SDHB NIPBL LARP1 NCOA1 CNNM2 LMNA TLK1 BCR TMEM267
ST3GAL3 GOLGA4 TNFRSF1B TCF20 CCT6A PHLPP1 LRBA RTN4 COX5B ECD MAPK1 KIFC3 HNRNPF TRIP12 AAK1 URB1 SCLT1 PI4KA DDI2 GPHN SLTM KIF5B CENPF SETX

Down-regulated or lower (499):
AKAP11 ARF4 CADM2 ITGB5 TAOK1 ANXA7 RFWD3 PRPF38B RAP1B LRP12 TYW1 TAF3 PLIN4 HPCAL1 CFLAR PIP4K2A STAG2 CELF1 SERINC5 HSPB1 KAT6A EPB41 HERC4 XRCC4 ANLN
NCKAP1 TRPS1 PLEKHA5 MBD5 GOLGA3 ERI1 ETV6 KLHL22 CDYL GSR HMGCL JMJD1C RMND5B SCFD1 BAG4 IGSF1 TIMP1 RSRP1 KIAA0232 SPATS2 GBE1 HOXB3 IQGAP1 FKBP5 ZZZ3
ZNF586 ATP2B1 BMAL2 TTC3 FBXL5 TTF2 ASAP1 PPP4R3A RPL35 EPC2 DCUN1D1 DNAJC10 EXT1 PSMD5 BRAF RBM41 SREBF1 DDX10 MACF1 DAZAP1 MTO1 ERBIN PLAGL1 FBXO42 NIBAN1
USP20 ITGAV CAMK2G CFH ATP2A2 GATAD1 SBF2 USP6NL PIKFYVE MED13 ANKRD28 DAPK1 FARP2 VGLL4 CCDC91 SRGN CDC42BPA MCM3 RNASE1 LMBR1 KRT19 PSME4 NKTR PDLIM5 ZNF326
EYA3 PNKP NR3C1 HBE1 SENP6 BPTF HIP1 MYB DNM2 LRP8 SERP1 ZSWIM6 PTK2B SSBP2 EDRF1 TNFAIP8 MYLIP RNF13 ASPH PKM TMEM59 ADAR DNAJC2 ARL15 KHDRBS1
SIPA1L1 FBXL18 PDIA4 GTF3C4 ARID2 WWP2 KRT8 SETD5 KCNK1 PICALM HUWE1 FAF1 ICE1 FCHO2 MAP3K20 PDE7A TIAM2 PDE3B FNDC3B SLF2 RBFOX2 EZR SCN9A MOB1A PARK7
HSP90B1 GNAQ QSER1 SMC5 OSBPL9 LNPK UBE2H THADA SLC25A21 ITPRID2 MORF4L2 MBNL1 MCPH1 VWDE ADGRV1 HMGCS1 XRCC5 MAP4K4 ADAMTS3 MARK3 BMPR1A P4HA1 FDFT1 TSLIG1 BMPR2
CRKL DNM1 MYO18A PTH2R BRWD3 KIF18B RHOT1 ITFG2 SLC2A3 MAPRE1 DROSHA ZBTB20 XRRA1 ENO1 DNAJC1 SETD3 NUMB SNAP29 ANO10 SMAD5 RPL11 PTEN PHF21A SMCHD1 BSDC1
EIF4B TRA2A SFMBT2 GALNT1 IGF1R ASAP2 YWHAG GDNF TRAPPC9 MIER1 LAPTM4B FBXL20 SNX14 SRPK2 BICD2 IMMP2L ST7L SMYD3 WARS1 ADNP RAB3GAP2 BLTP3B PRMT9 FNBP1 H2AZ2
MTHFR CTNNA1 KMT2C HSP90AB1 DIAPH3 SRMS FAF2 MAP4 MED15 NF1 CNOT10 TBCK JARID2 RBM39 RFX3 GATA3 CAMKMT OXNAD1 DCHS2 DYNC1H1 NUP210 PHACTR4 CDKAL1 PHIP DCAKD
PRKAR2B WDR62 CERT1 RHPN2 CDK19 MAML2 ANKRD27 QPCTL NACA ENSA LHFPL2 FOXO3 DIP2A CMIP AIG1 JAK2 ZC3HAV1 LARS2 FAR1 ZFPM2 ZYG11A SEPTIN11 SOS1 ZFAND6 USP22
GALNT5 RPL3 COPA STRBP ANTXR2 MSN GNAS MROH1 GCC2 VOPP1 TFCP2 FAM13B NCALD TRAPPC10 IGF2BP3 WDR7 SORBS1 STXBP5 SRSF4 ZNF804B THRB HOOK3 TAF4 TFRC FNDC3A
SOX6 MVD SLC35E2B PLCL1 SPPL3 TSC22D2 MED14 VCL RPL12 PGK1 SPTAN1 CSMD1 SLC7A11 ARHGEF12 QRICH1 NPTN PDE4A CATSPER2 GNB1 LIMS1 TNRC18 SIK2 ITGB3BP FAM13A KIDINS220
DPY19L1 PPM1D TBL1XR1 ARHGAP25 MRPL13 ZCCHC10 TAOK3 MYO3B STXBP4 IDE SPTA1 SAFB RPS8 BICRAL RPS29 PTP4A3 CSPP1 TRNAU1AP MDN1 GAPDH UBE4B ATF7IP2 USP32 CTPS1 LPIN1
DCP1A PHTF2 ABL2 NCOR1 RUSF1 GLB1 MAP3K5 NALF1 NRDC BACH2 SCFD2 GTF2IRD1 PAFAH1B1 VRK1 KIAA1328 KPNA3 CRBN ARL6IP6 CDIN1 FTL MTMR14 PAN3 PKNOX1 FDPS ARHGAP21
EIF2AK3 TAF2 ATP6V1A PTPRS SSR1 TPST2 SATB2 PEX14 RPL34 RHBDD2 APLP2 OGA COLGALT2 FAM222B USP15 RPS3 CDC123 EIF2S2 NCOA2 RPS4X ACBD6 IL6ST NSRP1 TAF8 PRKCB
TBC1D14 BRWD1 TXNIP ANKRD17 BZW2 LIN28B ECE1 PRMT3 UBE4A WDR26 FUT8 STEAP1B GLMN DDX46 GCLM TMEM38B ZNF562 UBE2L3 BTAF1 ERO1A PTPN2 SBNO2 PRPF8 SGMS1 DYRK1A
PURA CSNK2A2 SIK3 ADGRB3 NFX1 RAD18 GAB2 PARD3 ZBTB38 PLCB1 SPG11 RNF157 NR2F6 TAPBP HOMER1 PPM1E PRKCSH CPEB4 DENND5A ANKRD52 PRKAR1B SUSD1 GSK3B ESRRB PPARD
PIGK YWHAZ LTBP1 RPS6KA5 BBX GTF2F2 ASH1L NCOA4 MCM7 NDUFS4 MAP4K3 SORCS1 EZH2 SCAF8 KMT2E SPTBN1 SACK1A ZNF644 FLNB ZNF175 RNF145 MEIS2 NSD1 SNTB2 MKI67
RAP1A NVL NARS1 CDK13 PRKCA RAB11FIP1 QRSL1 RCOR1 PPP3CC DMXL2 HACE1 RPRD1A ACSS2 NGLY1 KMT2A RAB5A CTSL CUL3 HEATR5B BAZ2B TASOR2 NEK7 RAB11FIP3 FHIT
